MAPK9
Homo sapiens, Enrichr library LINCS L1000 CRISPR KO Consensus Sigs

Set type: genes differentially expressed after knockdown, knockout, mutation or overexpression of the named gene
Resource: https://maayanlab.cloud/sigcom-lincs/#/Download

Up-regulated or higher (246):
ACKR3, ACP5, ADA, ADIRF, AEBP1, AHNAK, AIM2, AKR1B10, ALDH5A1, ANO1, ANXA6, APOBEC3B, AQP9, ASS1, ATP2A2, ATP2B1, BAX, BCHE, BMP4, BST2, BTG2, CA12, CAV1, CD36, CD40,
CD9, CD93, CDH1, CDH2, CHI3L1, CHST11, CHST15, CHST2, CLCA4, CPS1, CRABP1, CRABP2, CREG1, CSRP2, CTTN, CXCL5, CYB5R2, CYFIP1, CYP3A5, DEFA5, DEFA6, DMAC2L, DUOX2, EIF5B, EMP2,
ENTPD1, EPHA3, EPHB2, ERAP2, ERGIC2, ERP29, ESR1, F9, FABP1, FABP4, FCGBP, FERMT1, FGFR1, FKBP11, FMOD, FOSB, FOXF1, FOXO1, FRZB, FUCA1, FUS, FXYD3, FZD10, GANAB, GAPDH,
GLA, GM2A, GMFG, GPNMB, GPX1, GPX2, GREB1, GSTZ1, GYPC, HERC5, HERPUD1, HK2, HNRNPM, HSD11B1, HSP90B1, ID1, ID3, IFI16, IFI27, IFI44, IFI6, IFIT1, IFIT3, IGF2BP3, IGFBP2,
IL1RN, ISG15, ITGA6, ITM2C, JCHAIN, JUP, KIAA0040, KLF5, KLK10, KLK6, KLK8, KRT13, LEF1, LGALS4, LMO2, LPL, LRP4, LSM5, LUM, LY6D, MAB21L2, MAF, MAGEA12, MAGEA3, MAGEA6,
MAN1C1, MAP3K7CL, MAPKAPK2, MATN2, MCAM, MECOM, MEF2C, MFAP3L, MFSD1, MGMT, MGP, MKNK2, MLXIP, MOCOS, MRC2, MRPS16, MT1E, MT1F, MT1G, MT1H, MT1HL1, MT1M, MT1X, MT2A, MUC2,
MX1, MX2, MXRA5, MYO1B, MZB1, NAGK, NAT1, NBL1, NES, NETO2, NMU, NPL, NR1I2, NUDT4, OAS1, OAS3, OASL, OLFM4, PDE2A, PDIA3, PHLDA1, PKIA, PLA2G2A, PLAT, PLIN2,
PLK1, PLVAP, POU2AF1, PRDX2, PRKX, PSCA, PTGES, PTPRN2, RAB11FIP1, RAB13, RAB21, RAD23B, RARRES1, RASIP1, RBP1, RGS5, RIOX2, RNASET2, ROBO1, RPS26, RSAD2, SAMD9, SCARB2, SEMA3F, SLC12A2,
SLC17A9, SLC23A2, SLC24A3, SLC25A15, SLC27A3, SLC2A10, SLC35E3, SLC43A3, SMAD1, SOCS2, SORD, SOX4, SPINK4, SST, SULT1A1, TACC1, TAF15, TAL1, TCF7, TFF1, TGFBI, TM4SF1, TMEM100, TMEM14A, TMEM204,
TMEM255A, TMT1A, TNFAIP2, TNFRSF21, TNFSF10, TNS3, TOB1, TSC22D1, TSPAN7, TUBB6, U2AF1, UGT2B15, UGT2B17, VAMP8, VAT1, VWF, XAF1, ZC3HAV1, ZG16, ZMYND8, ZNF586

Down-regulated or lower (245):
ABCA3, ABCB6, ABCC4, ABHD6, ACE2, ACOT9, ADARB1, ADM, ALCAM, ALDH1A1, ALOX5AP, AMACR, ANGPT1, AP1S2, APLP2, ATP1A1, ATP6V0E1, BAMBI, BASP1, BEX1, CADPS2, CAMP, CANX, CCDC92, CD55,
CD69, CD84, CDC42EP3, CEACAM6, CEACAM8, CGRRF1, CHD1L, CITED2, CNOT6, CNOT8, CRISP3, CRLF1, CRYM, CSNK1D, CST7, CXCR4, CYB5A, CYFIP2, DAB2, DDAH1, DDX3Y, DDX41, DGCR2, DIPK1A, DKK1,
DLC1, DLK1, DNM3, DPYD, DPYSL2, DSP, EEF1E1, EFHC2, EIF1AY, ELN, ENC1, ENO1, ENPP1, ENPP4, EPS8L2, FASN, FBN2, FCER1A, FGF13, FGG, FLRT3, FOLR1, FUT8, FXYD2, GABBR1,
GALNT11, GATA2, GBE1, GCA, GEM, GLOD4, GLRB, GLS, GPC3, GPR183, GRIA2, HDDC2, HIGD2A, HMGB3, HNMT, HOXB2, HOXC10, HOXC6, HPGDS, IDO1, IFNGR1, IGLL1, IMPA2, IPCEF1, IPO5,
ITGAM, ITGB2, JMJD6, KCNJ16, KCNK5, KDM5D, KRAS, KRT5, LARP6, LGALS2, LIMA1, LIMCH1, LMO3, LOX, LPAR1, LRIG1, LTF, LY86, LYZ, MAGED1, MAML1, MAP7, MAPK9, MAPT, MBP,
MED24, MGAM, MGAT4B, MRGBP, MS4A6A, NAV3, NECTIN3, NEFM, NHP2, NKX3-1, NME5, NPR3, NPTN, NPTX1, NQO2, NREP, NUSAP1, OAZ3, OLFM1, P4HA1, PAM, PANK3, PCCB, PCP4, PCSK1N,
PDP1, PDZK1, PEG10, PENK, PERP, PFKP, PFN1, PGC, PHACTR2, PHLDA2, PIK3R1, PKM, PLAAT4, PLXNC1, PMM1, POLR2L, PPM1A, PPP2R3A, PPP3CB, PRKAR2B, PRKCI, PSG5, PTGER3, PTP4A1, RAB32,
RAP1GAP2, RGS1, RGS4, RNASE1, RNH1, RPIA, RPS4Y1, RUFY1, S100A9, SC5D, SCGB1A1, SCGB2A1, SELPLG, SERPINB2, SFTPA2, SFTPB, SFTPC, SGMS1, SIDT1, SLC15A2, SLC1A1, SLC2A3, SLC3A1, SLC4A4, SLCO4C1,
SMAD7, SMURF2, SMYD3, SNAP91, SOX9, SPART, SPIN1, SPOCK1, SPRED2, SRPK2, SSBP2, SSX2IP, ST18, STK26, STMN2, SV2B, TAGLN, TARP, TBCD, TEX30, TGFB1, THBS1, TIMM9, TLN1, TMC5,
TNFAIP6, TNFSF13, TPD52L1, TPSAB1, TPSB2, TRIP6, TSPYL5, TUBB2A, TUBB3, TUBB4A, UAP1, USP9Y, WASF1, WDR47, WLS, YWHAH, ZBTB18, ZDHHC11, ZNF512B, ZWINT
